Gene set: BUD13
Species: Homo sapiens
Database: Harmonizome dataset CM4AI KOLF21J CRISPRi Gene Perturbation Atlas
Description: BUD13 homolog (S. cerevisiae).  (NCBI Entrez Gene Database, 84811)
Set type: gene perturbation
Association: gene-gene perturbation associations by differential expression of gene A following perturbation of gene B
Measurement: gene expression by RNA-seq

Increased expression (51):
- CENPVL3 (centromere protein V like 3)
- CPPED1 (calcineurin like phosphoesterase domain containing 1)
- GFRA2 (GDNF family receptor alpha 2)
- RRAD (RRAD, Ras related glycolysis inhibitor and calcium channel regulator)
- EFNA1 (ephrin A1)
- TUBB3 (tubulin beta 3 class III)
- TRPV4 (transient receptor potential cation channel subfamily V member 4)
- SLC2A14 (solute carrier family 2 member 14)
- TBC1D24 (TBC1 domain family member 24)
- COQ7 (coenzyme Q7, hydroxylase)
- SCARA3 (scavenger receptor class A member 3)
- ZNF630 (zinc finger protein 630)
- SMIM29 (small integral membrane protein 29)
- PRXL2C (peroxiredoxin like 2C)
- CLDN19 (claudin 19)
- HEYL (hes related family bHLH transcription factor with YRPW motif like)
- SLC2A4 (solute carrier family 2 member 4)
- GRID1 (glutamate ionotropic receptor delta type subunit 1)
- GCK (glucokinase)
- COL13A1 (collagen type XIII alpha 1 chain)
- PRR3 (proline rich 3)
- MRO (maestro)
- C1D (C1D nuclear receptor corepressor)
- GDPD5 (glycerophosphodiester phosphodiesterase domain containing 5)
- SCN11A (sodium voltage-gated channel alpha subunit 11)
- MEGF10-DT (MEGF10 divergent transcript)
- PLBD2 (phospholipase B domain containing 2)
- ANKLE1 (ankyrin repeat and LEM domain containing 1)
- DENND1C (DENN domain containing 1C)
- DUSP23 (dual specificity phosphatase 23)
- NEK8 (NIMA related kinase 8)
- IL13RA1 (interleukin 13 receptor subunit alpha 1)
- APPL1 (adaptor protein, phosphotyrosine interacting with PH domain and leucine zipper 1)
- SNCB (synuclein beta)
- TOMM22 (translocase of outer mitochondrial membrane 22)
- VENTX (VENT homeobox)
- BBOX1 (gamma-butyrobetaine hydroxylase 1)
- CDAN1 (codanin 1)
- TRAPPC2B (trafficking protein particle complex subunit 2B)
- WBP2NL (WBP2 N-terminal like)
- GABRQ (gamma-aminobutyric acid type A receptor subunit theta)
- ADSS1 (adenylosuccinate synthase 1)
- SHARPIN (SHANK associated RH domain interactor)
- GPKOW (G-patch domain and KOW motifs)
- A2M (alpha-2-macroglobulin)
- DCLRE1B (DNA cross-link repair 1B)
- AP2M1 (adaptor related protein complex 2 subunit mu 1)
- MAP4K3 (mitogen-activated protein kinase kinase kinase kinase 3)
- EIF1 (eukaryotic translation initiation factor 1)
- PABIR2 (PABIR family member 2)
- RAB17 (RAB17, member RAS oncogene family)

Decreased expression (112):
- NCAPH (non-SMC condensin I complex subunit H)
- IRS2 (insulin receptor substrate 2)
- FMN2 (formin 2)
- HAUS8 (HAUS augmin like complex subunit 8)
- DNASE2 (deoxyribonuclease 2, lysosomal)
- SLC39A8 (solute carrier family 39 member 8)
- SNTB2 (syntrophin beta 2)
- OFD1 (OFD1 centriole and centriolar satellite protein)
- OSBPL6 (oxysterol binding protein like 6)
- INTU (inturned planar cell polarity protein)
- CANT1 (calcium activated nucleotidase 1)
- MAD1L1 (mitotic arrest deficient 1 like 1)
- NCAM1 (neural cell adhesion molecule 1)
- IGDCC4 (immunoglobulin superfamily DCC subclass member 4)
- DNAJB1 (DnaJ heat shock protein family (Hsp40) member B1)
- POLE2 (DNA polymerase epsilon 2, accessory subunit)
- MRPL24 (mitochondrial ribosomal protein L24)
- PRDM14 (PR/SET domain 14)
- EML1 (EMAP like 1)
- NUDT14 (nudix hydrolase 14)
- TRIM46 (tripartite motif containing 46)
- PDRG1 (p53 and DNA damage regulated 1)
- PRICKLE2 (prickle planar cell polarity protein 2)
- HSDL2 (hydroxysteroid dehydrogenase like 2)
- SYT16 (synaptotagmin 16)
- DDX31 (DEAD-box helicase 31)
- CSK (C-terminal Src kinase)
- TSTD2 (thiosulfate sulfurtransferase like domain containing 2)
- OTUD3 (OTU deubiquitinase 3)
- LDB1 (LIM domain binding 1)
- DIP2B (DIP2 acetate--CoA ligase B (putative))
- GPAT4 (glycerol-3-phosphate acyltransferase 4)
- CFTR (CF transmembrane conductance regulator)
- RAB11FIP5 (RAB11 family interacting protein 5)
- SYCP2L (synaptonemal complex protein 2 like)
- DNER (delta/notch like EGF repeat containing)
- MED24 (mediator complex subunit 24)
- NVL (nuclear VCP like)
- NR3C2 (nuclear receptor subfamily 3 group C member 2)
- STK40 (serine/threonine kinase 40)
- BOP1 (BOP1 ribosomal biogenesis factor)
- PIGS (phosphatidylinositol glycan anchor biosynthesis class S)
- ZNF594 (zinc finger protein 594)
- CYREN (cell cycle regulator of NHEJ)
- STK11 (serine/threonine kinase 11)
- VPS53 (VPS53 subunit of GARP complex)
- SEC14L2 (SEC14 like lipid binding 2)
- PFKL (phosphofructokinase, liver type)
- CTBP1 (C-terminal binding protein 1)
- CHID1 (chitinase domain containing 1)
- MXI1 (MAX interactor 1, dimerization protein)
- SLC31A1 (solute carrier family 31 member 1)
- TTI2 (TELO2 interacting protein 2)
- IGSF5 (immunoglobulin superfamily member 5)
- ANKRD52 (ankyrin repeat domain 52)
- GSTA4 (glutathione S-transferase alpha 4)
- GGA1 (golgi associated, gamma adaptin ear containing, ARF binding protein 1)
- CDC42EP3 (CDC42 effector protein 3)
- DONSON (DNA replication fork stabilization factor DONSON)
- WDR11 (WD repeat domain 11)
- MLYCD (malonyl-CoA decarboxylase)
- HSD11B2 (hydroxysteroid 11-beta dehydrogenase 2)
- GTF2H4 (general transcription factor IIH subunit 4)
- WWP1 (WW domain containing E3 ubiquitin protein ligase 1)
- ESYT2 (extended synaptotagmin 2)
- OCRL (OCRL inositol polyphosphate-5-phosphatase)
- UNC93B1 (unc-93B1 regulator of TLR signaling)
- CLK1 (CDC like kinase 1)
- ADCY5 (adenylate cyclase 5)
- DISC1 (DISC1 scaffold protein)
- PRRX2 (paired related homeobox 2)
- STOX2 (storkhead box 2)
- C11orf65 (chromosome 11 open reading frame 65)
- NOP2 (NOP2 nucleolar protein)
- STARD10 (StAR related lipid transfer domain containing 10)
- SLITRK5 (SLIT and NTRK like family member 5)
- DMD (dystrophin)
- MRPL44 (mitochondrial ribosomal protein L44)
- TTBK2 (tau tubulin kinase 2)
- NCAPG2 (non-SMC condensin II complex subunit G2)
- CIZ1 (CDKN1A interacting zinc finger protein 1)
- CYTH1 (cytohesin 1)
- CNKSR3 (CNKSR family member 3)
- TM9SF3 (transmembrane 9 superfamily member 3)
- KSR2 (kinase suppressor of ras 2)
- PHKA2 (phosphorylase kinase regulatory subunit alpha 2)
- RBBP4 (RB binding protein 4, chromatin remodeling factor)
- ETS1 (ETS proto-oncogene 1, transcription factor)
- RAB20 (RAB20, member RAS oncogene family)
- EBAG9 (estrogen receptor binding site associated antigen 9)
- AP3M2 (adaptor related protein complex 3 subunit mu 2)
- ZCCHC2 (zinc finger CCHC-type containing 2)
- UTP25 (UTP25 small subunit processome component)
- OGFR (opioid growth factor receptor)
- VPS35L (VPS35 endosomal protein sorting factor like)
- H1-5 (H1.5 linker histone, cluster member)
- VRK3 (VRK serine/threonine kinase 3)
- PRELID3A (PRELI domain containing 3A)
- TRAF2 (TNF receptor associated factor 2)
- C17orf58 (chromosome 17 open reading frame 58)
- RNF123 (ring finger protein 123)
- SPEG (striated muscle enriched protein kinase)
- TRO (trophinin)
- FBXL7 (F-box and leucine rich repeat protein 7)
- SDK2 (sidekick cell adhesion molecule 2)
- SNRPG (small nuclear ribonucleoprotein polypeptide G)
- B4GALNT4 (beta-1,4-N-acetyl-galactosaminyltransferase 4)
- RER1 (retention in endoplasmic reticulum sorting receptor 1)
- ST6GAL2 (ST6 beta-galactoside alpha-2,6-sialyltransferase 2)
- SH3GL2 (SH3 domain containing GRB2 like 2, endophilin A1)
- ARL8A (ARF like GTPase 8A)
- LINC02983 (long independently transcribed non-coding RNA 2983)
